# CPC006 MCF7 24H-salermide-120.0

Organism: Homo sapiens
Source: Enrichr library LINCS L1000 Chem Pert
Set type: genes differentially expressed after treatment with a drug or compound
Resource: https://clue.io/

Up-regulated or higher (160):
BCR, CCL25, BNC2, ANP32A, CYP2W1, ATP2C1, ATG9A, HSD17B11, WNT7A, CEBPZ, SH3BP5, ARHGEF3, APEH, CASP1, DICER1, GRID2, HNF4G, GPR107, UBQLN2, HMX1, HSPA13, APOE, FMO3, RAD50, PUDP,
ACTG1, RAP1GAP, MAIP1, OTULINL, PAX4, HECW1, HEMK1, DAZAP2, H2BC21, C11orf71, CELF3, DCTD, CCND2, BHLHE40, ERLIN1, EIF5B, BDKRB2, DYNLT1, APBB2, ESR1, CEP104, AMDHD2, EDA2R, CDH3, WSB2,
KRT5, PTK2B, FBXL12, AKR1A1, AGO2, HLF, SYK, CFH, CAT, PLXNA1, GTPBP8, PLCE1, ODR4, GABRB3, ATP5F1D, DAPK1, DDX18, GATA1, AP2S1, GPR22, ZWINT, KAZN, DPM2, HCRT, CHRNA9,
ELF5, ALDOB, DDX31, ZNF287, DYSF, PTPRC, UBE2C, FOXRED2, DYRK2, ADCYAP1, CPD, CRCP, CTRB2, HOMER2, RASL12, INKA2, CORO1A, SLC27A3, DHRS7, DR1, ENDOU, BAHCC1, ATP2B1, H2BC4, DNAI2,
TMEM258, COX16, CA14, C2orf68, CAPG, REEP5, JPT2, CDC5L, CBLL1, CD44, PRCP, RERE, PNP, ZNF839, DTL, RAC2, CCR9, RPA2, FERRY3, AMACR, FOXC2, NUSAP1, CD244, CCL5, PMM2,
NAP1L1, CDHR1, SZRD1, PROS1, EI24, CACNG5, SYNGR3, FAM153A, ARID5B, COL8A2, CCL18, CCDC106, GREM2, CAV3, SMC1A, UTP14A, TLCD3A, LAP3, TBC1D1, CYTH1, ODAD2, FGF5, TAF1A, AKIRIN2-AS1, PAN2,
EHMT1, TMEM59L, CAV2, CEP76, ADH5, ADAM11, ASMTL, ASRGL1, AOX1, ATXN10

Down-regulated or lower (113):
CD3G, KIFBP, ZDHHC6, CR2, CTSD, ATP5PB, NR2E3, COL4A6, EED, CD7, WIPF2, CHRNE, IGFBP3, COCH, NPY, FLAD1, DCAF16, CNN3, KNG1, PGAP3, CLEC7A, AKAP17A, TIMM17B, CLPP, BCL6,
DNAJA2, GPX7, EVA1B, SMARCC1, FCGRT, GAP43, PIN1, TRAM2, AMH, PVR, ALPK3, RETREG2, ARHGEF12, CASK, EFCAB14, ARHGAP35, DFFB, CDC16, BBS10, ATP2A3, CCT5, HADHA, ALDOC, DUSP14, DYNLL1,
ARHGAP33, TOR1A, PEX11A, CD4, GAS7, CMA1, LPCAT4, CASQ2, CAPN9, MAP4K4, ADAM3A, BABAM2, GPR161, TAOK2, ATXN7L1, FLJ11292, ADGRB1, CASP10, MYO10, PTK2, GABBR1, FKBP14, H2AC6, FZD9, GPD2,
ARL6IP4, FASTKD5, RAI14, MINDY1, BAHD1, ATIC, FAM53B, EPAS1, GUCY1A2, COPB2, CNOT4, PHGDH, EIF5B, P2RY2, TRAPPC6A, ATP6V1D, AHCYL2, POP4, DOT1L, CELA2B, EFCAB11, EIF5A, AMD1, IKBKE, CCHCR1,
PAK4, GNPAT, CNOT8, HPCAL4, ATP6V0E1, ARL1, ATP8B2, LSR, CD320, SACK1E, ETAA1, NALF2, CPNE3
